Gene list: Luminal Identity Oestrogen Receptor-Positive GSE124227 1
Species: Homo sapiens
Database: Enrichr library RNAseq Automatic GEO Signatures Human
Study: GSE124227
Set type: genes differentially expressed between conditions of a GEO RNA-seq study

Up-regulated or higher (250):
ABCA12 ABCC2 ABCG2 ABHD11 ABLIM3 ACE ACER1 ACKR2 ACOT9 ACSL1 ADAM9 ADAMTS17 ADAMTS9 ALCAM ALDH1A3 ALDH1L2 ALDH3B2 ALPK3 AMTN ANK3 ANXA1 ANXA6 ARHGAP26 ARHGAP27 ARHGAP40
ARRDC1 ARSB ART4 ASPH ATP5MC1 ATP6V0A4 ATXN7L3B B4GALNT3 B4GALT1 B4GALT4 BACE2 BCAS1 BEND7 BHLHE41 BMP5 BRWD3 BST2 C2CD4A CAMK2N1 CANT1 CCNO CCNYL1 CD82 CDC42EP3 CDH1
CDKN1A CEACAM5 CEACAM6 CHST11 CKMT1A CKMT1B CLCN4 CLDN4 CLIC3 CNNM2 CNOT12 COBL COMT CPD CPM CRYBG2 CRYBG3 DDIT4 DHRS3 DKK2 DSC2 EDA2R EGR1 ELAPOR2 ELOVL4
EML5 ENPP5 EPAS1 ERO1A ESPN EVPL FAM133A FERMT1 FIGN FLG FNDC3B FOXI1 FSTL5 FURIN FXYD3 GALC GALNT5 GALNT6 GALNT7 GJB5 GLRX GNPDA2 GOLM1 GPNMB GPR37
GRIA2 HERC4 HERC6 HIGD1A HLA-DQB1 HLA-DRB1 HLA-DRB5 HSPD1P11 HTR7 HYCC1 ICOSLG IFIH1 INHBA ISG20 ITGA2 ITGA5 ITGA6 ITGB5 ITM2A ITPRID2 KANK1 KCNJ3 KIFC3 KLF4 KLHL4
KLK8 KRT16 KRT20 KRT6C LCP1 LHFPL2 LIMA1 LIMK2 LIPA LONRF2 LOXL4 LPGAT1 LRP1B LRRN1 LYPD3 LYPD6 LYPD6B MALRD1 MARCKS MAST4 MATN3 MERTK MGP MMD MMP16
MPC2 MT2A MVP MYEOV MYORG MYPN NCAM2 NECTIN1 NMI NMRK1 NTN1 PERP PISD PLA2G4F PLCG2 PLD1 PLK2 PLP1 PPM1E PPP1R3B PROM2 PRSS22 PSD3 PTPN21 PVR
RAB3B RASAL1 RCN1 RHOBTB3 RIMS2 RNASET2 ROBO1 RP11-106M3.2 S100P SACK1B SALL4 SASH1 SDC4 SEL1L3 SERPINB6 SFMBT2 SGK1 SGMS2 SGPP1 SH3BP5 SHISA2 SLC12A3 SLC16A5 SLC16A6 SLC26A2
SLC27A4 SLC2A10 SLC30A4 SLC37A3 SLC5A8 SLC66A1LP SLC6A14 SLC9A6 SLC9D1 SLCO3A1 SORL1 SOX2 SPANXA1 SPANXA2 SPATA7 SPATA9 SPATS2L SPTBN2 SRGAP1 ST6GALNAC2 STEAP4 SULT2B1 SUSD2 SYPL2 TAP1
TAP2 TBC1D30 TES TEX15 TGFA TMED9 TMEM108 TMEM139 TMEM51 TMEM79 TMEM86A TMEM87A TNIK TNS1 TSPAN5 TTC9 UBL3 UGT3A2 UPK3B VEPH1 VWF WSB2 ZNF185 ZNF488 ZNF704

Down-regulated or lower (250):
ABCD3, AC010980.2, AC013461.1, ACAD11, ADCY1, ADCY5, AHR, AIF1L, AIG1, AMIGO2, ANKRD50, AR, ARHGAP24, ARHGAP32, ARHGEF17, ARHGEF19, ARHGEF28, ARL3, ARMCX1, ARMCX4, ASB13, ASCL1, ASTL, AXIN2, B3GALNT1,
BAHCC1, BAIAP3, BMERB1, BMPER, C3orf70, CACNA1H, CAMK1, CAPS, CAPZA1, CASKIN1, CCNJL, CDC25B, CDCA7L, CDH3, CDKN1B, CEP15, CHN1, CHST8, CITED2, CKAP4, CKB, COL21A1, COL9A2, CORO2A, CPNE2,
CTNND2, CTTNBP2NL, CUX1, CXCR4, DAAM2, DBN1, DDX20, DNAJC12, DOC2A, DUSP2, ECEL1, ECI1, EEF1A2, EEIG2, EFHD1, EGLN3, ELP2, ENO2, EPHA7, ESR1, ETNK2, FAM131C, FAM20C, FLOT1, FMNL3,
FOSL2, FOXA1, FREM1, FSCN1, FSD1, FZD7, FZD8, GAS6, GDF11, GFRA1, GLA, GNAS, GPER1, GRB10, GRIK3, GULP1, HEBP1, HOMER3, HOXC11, HOXC9, HSPA12A, HTR7P1, IER3, IGDCC3, IGFALS,
IL1R1, INPP5J, IRX3, IRX5, ITPK1, KANK2, KCNJ8, KCNK2, KCTD3, KIF1A, KIF3C, KITLG, KLF12, KLHL23, L1CAM, LACTB, LDOC1, LITAF, LLGL1, LRATD1, LRRC10B, MANEA, MAPK12, MAPT, MECOM,
MED24, MEX3A, MFAP2, MLLT3, MOV10, MSLNL, MTMR7, MTSS2, MYB, MYO6, MZT2A, NBEA, NCKAP5L, NES, NFIB, NMD3, NNT, NOL4L, NOVA1, NR2F2, NSMF, NT5DC2, NTRK3, NUAK1, NXN,
OGFRL1, PABPC4L, PALM, PATZ1, PCDH10, PCDH7, PDE10A, PDE3B, PDE4D, PDE6B, PDZD4, PGM5, PHLDA1, PIK3R1, PLCB1, PLEKHF1, PLEKHO1, PPARD, PPP1R26, PPP3CA, PRDX2, PREX1, PRMT2, PSRC1, PTPN13,
PTPRG, PXDN, RAB30, RAC3, RAMP3, RARG, RASSF5, RCOR2, RHOF, RNF145, RNF43, RTN4RL1, SALL2, SBK1, SDC2, SDK2, SEMA6B, SEPTIN3, SESTD1, SFXN2, SGK3, SIN3A, SIPA1L2, SLC16A1, SLC16A9,
SLC29A4, SLC39A6, SLC41A1, SLC6A8, SLCO4A1, SLFN5, SMAD6, SNN, SNX10, SOAT2, SOCS1, SOX13, SOX8, SP4, SPEG, STC1, SULF1, SUSD3, SYTL4, TFF3, TGFBR2, THBS1, THEMIS2, THRA, TIPE1,
TLE3, TMCC1, TMPRSS3, TMTC1, TMTC2, TNRC18, TNS2, TRAF5, TRIL, TRIM8, TRIQK, TRPS1, TTYH3, TWF2, UBA5, UBE2QL1, USP11, VDR, WIPF1, XYLT1, ZBTB46, ZBTB8B, ZFP90, ZNF395, ZNF776
